# Bcl11b Down-Regulated Genes In Mouse Striatal Cells GSE31096

Organism: Mus musculus
Source: Enrichr library HDSigDB Mouse 2021
Set type: gene signatures collected for Huntington's disease research
Resource: https://www.hdinhd.org/

Genes (28):
Chrd, Artn, Col7a1, Prelp, Glb1, Dpysl4, Rab32, Gxylt2, Nrbp2, Foxc2, Rxfp3, Tgfbr1, Il17rd, Cxcr6, Appl2, Chst1, Cdsn, Bcar3, Mapk12, Mal, Rab7b, Tspoap1, Ncald, Vasn, Sertad4,
Pik3ip1, Tnxb, Gper1

Study: GSE31096
